Organism: Homo sapiens
Source: Harmonizome dataset Carcinogenome Chemical Perturbation Carcinogenicity Signatures
Set type: small molecule perturbation
Association: gene-small molecule perturbation associations by differential expression of gene following small molecule perturbation
Measurement: gene expression by L1000 assay

Increased expression (10):
B4GAT1 STIMATE FZD1 ACAA1 CERK SLC25A13 CHN1 ACLY IGFBP3 UBA5

Decreased expression (13):
- OXA1L (OXA1L mitochondrial inner membrane insertase)
- KRT14 (keratin 14)
- PPIC (peptidylprolyl isomerase C)
- PCCB (propionyl-CoA carboxylase subunit beta)
- DYNLT3 (dynein light chain Tctex-type 3)
- CBR3 (carbonyl reductase 3)
- SQSTM1 (sequestosome 1)
- ASAP2 (ArfGAP with SH3 domain, ankyrin repeat and PH domain 2)
- CD320 (CD320 molecule)
- ABCF3 (ATP binding cassette subfamily F member 3)
- PHACTR1 (phosphatase and actin regulator 1)
- PLP2 (proteolipid protein 2)
- UBE2L6 (ubiquitin conjugating enzyme E2 L6)

Set: CRCGN015_MCF10A.TP53.M_24H:N07
isobutyl nitrite 96.31 um perturbation at 24 h in MCF10A.TP53.M (Carcinogenome)
